# DD-16-RV85_0.1uM

Organism: Homo sapiens
Source: Harmonizome dataset NIBR DRUG-seq U2OS MoA Box Gene Expression Profiles
Set type: drug perturbation
Association: gene-drug perturbation associations by differential expression of gene following drug perturbation
Measurement: gene expression by RNA-seq

Dose=0.1uM, Methyl 2-{[(2-imino-4-oxo-1,3-thiazolidin-5-yl)acetyl]amino}-4,5-dimethylthiophene-3-carboxylate, Secreted Frizzled-related Protein-1 (SFRP-1) Inhibitors targeting SFRP1 (Novartis, 3147886)

Increased expression (9):
- ALDH7A1 (aldehyde dehydrogenase 7 family member A1)
- TNNT1 (troponin T1, slow skeletal type)
- MYL6 (myosin light chain 6)
- TIMM8B (translocase of inner mitochondrial membrane 8 homolog B)
- RPL23 (ribosomal protein L23)
- DFFA (DNA fragmentation factor subunit alpha)
- WDR46 (WD repeat domain 46)
- PPDPF (pancreatic progenitor cell differentiation and proliferation factor)
- PDXK (pyridoxal kinase)

Decreased expression (5):
- VMP1 (vacuole membrane protein 1)
- DNAJC30 (DnaJ heat shock protein family (Hsp40) member C30)
- SNX7 (sorting nexin 7)
- LGALSL (galectin like)
- PMS2 (PMS1 homolog 2, mismatch repair system component)

Link: https://pubchem.ncbi.nlm.nih.gov/compound/3147886
